Epidermis Kif3A Involved Barrier GSE151706 1
Mus musculus, Enrichr library RNAseq Automatic GEO Signatures Mouse

Study: GSE151706
Set type: genes differentially expressed between conditions of a GEO RNA-seq study

Up-regulated or higher (250):
3100002H09Rik, Abcc3, Abcc6, Acss1, Adamts9, Adarb2, Adgrb2, Adgrg2, Ak5, Ampd3, Angpt1, Ankfn1, Arhgef28, Arhgef3, Armcx2, Atp6v1b1, Bbs7, BC089491, Bcl11a, Bcl2, Bend5, Bhlhe40, Bmp1, Bmp3, C1ra,
C1s1, Ca12, Cacna1d, Calm5, Cat, Cbr4, Cc2d2a, Ccl1, Ccl27a, Cd44, Cd83, Cdc42ep2, Cdhr1, Cenpv, Ces5a, Ch25h, Chrm3, Cimap1b, Clec2l, Cnmd, Col12a1, Col4a1, Col4a2, Col5a1, Cox6b2,
Cpt1c, Cpxm1, Cpxm2, Cracdl, Creb5, Crispld1, Csgalnact1, Csrp2, Cygb, Cyp27a1, Cyyr1, Degs2, Dennd5b, Dio2, Dipk1c, Dnah1, Dock8, Dpp4, Dscaml1, Dsg2, Eml1, Enah, Epas1, Epb41l3, Epb41l4a,
Epb42, Epdr1, Epha4, Espl1, Evc, Evl, Fam171a2, Fam3c, Fam78b, Fibin, Flywch2, Fndc1, Foxi3, Gapdhs, Gas1, Gask1a, Gata3, Gata3un, Get1, Glcci1, Gli1, Gli2, Gm17147, GM9747, Gmpr,
Gnb5, Gpm6b, Gramd1b, Gss, Hmgn3, Cpd, Hoxc4, Hoxc8, Hpgds, Hspg2, Ica1, Ift43, Igfals, Igfbp4, Igfbp7, Ikzf4, Ildr2, Inpp5j, Itga2b, Itpripl2, Kazald1, Kcnc2, Kcne4, Kcng4, Kcnh2,
Elk3, Kcns3, Krt17, Krt222, Krt24, Krt42, Larp6, Lgi3, Limch1, Lin7a, Lipc, Lmcd1, Lmo1, Lpar1, Lpo, Lrch2, Lrrc18, Lrrc32, Lrrc7, Ltbp1, Lurap1l, Maco1, Macroh2a2, Maml2, Mamld1,
Map6d1, Mboat1, Megf6, Moxd1, Mpdz, Msantd3, Msra, Mtmr10, Mtss1, Nalcn, Neo1, Nptx1, Ntrk2, Nxph3, Otof, Pakap, Pbx3, Pcdh20, Pcdhb17, Pcdhb20, Phxr4, Pi15, Pitpnm3, Pkd1l2, Plcb1,
Plcl1, Plod1, Plpp4, Plppr1, Pltp, Ppp1r1c, Prkar1b, Ptch1, Ptch2, Pygo1, Qrfprl, Rai2, Ramp1, Ramp3, Rasl11b, Rassf6, Rbpms, Reep2, Rem2, Rgs9, Rtl6, Runx2, Scara3, Scml4, Serpinb1a,
Setbp1, Sh3rf3, Slc12a2, Slc16a6, Slc22a3, Slc25a13, Slc35f1, Slc4a10, Slc4a9, Slc5a8, Slco4a1, Smo, Sorl1, Spaar, Spats2l, Spocd1, Srgap3, Sspn, St3gal4, Stk32b, Stk39, Stom, Syne3, Synpo, Tdrd1,
Tgfb3, Tgm5, Tgm7, Thsd4, Tiam2, Tmc1, Tmem150a, Tmem158, Tmtc4, Tmx4, Tnc, Tnfsf18, Tns3, Trp63, Trp73, Tshz2, Tulp3, Vwa2, Wdsub1, Wnt16, Wnt2, Zfp536, Zfp64, Zfp704, Zfpm2

Down-regulated or lower (250):
4930432E11Rik, A4galt, Abca5, Acp7, Adamts14, Adh6b, Afap1l1, Ak1, Aknad1, Aldh1a7, Aldh3b1, Ankrd23, Ankrd44, Ankrd55, Antxr2, Anxa9, Apobec1, Aqp5, Ar, Arhgap24, Arhgef26, Arsi, Asb2, Bnc1, Atp13a4,
Axl, B4galnt2, BC016579, Bdnf, Bglap3, Bmper, Bpifc, Casp1, Casp4, Ccdc3, Ccdc71l, Ccser1, Ccser2, Cd34, Cdc14b, Cdh4, Cdr2, Ces2e, Chd5, Clcn5, Cldn7, Clu, Cnn3, Col23a1, Col4a3,
Col4a4, Cpe, Cpne5, Crispld2, Ctla4, Ctnnal1, Cyp4v3, Cysltr1, Dab1, Dach1, Dapk2, Depdc7, Dnajc6, DUSP13, Efna5, Elovl1, Etv5, F3, Fam107b, Fam124b, Fam149a, Fam217b, Fbxo32, Fbxw7, Fcgbpl1,
Fgf5, Fhad1, Fjx1, Fmo2, Foxq1, Frem2, Gabrp, Gal3st1, Gdpd1, Gdpd3, Gjb5, Gkn1, Gldc, Gm10113, Gm1110, Gm12481, Gm14137, Gm5127, Gm5849, Gna14, Gpha2, Gpr27, Grb10, Grip1, Hal,
Hcar2, Hcn2, Hmox1, Hoxb9, Hpse, Hs3st3b1, Htra1, Ifitm2, Ifitm6, Igfbp3, Il11ra2, Il18r1, Il18rap, Il1f10, Il1r2, Il1rn, Il20ra, Il33, Il7, Ipmk, Irf4, Ism1, Itga7, Kctd12, Kel,
Kif3a, Kng2, Kplce, Krt1, Krt14, Krt15, Krt75, Krtap3-2, Lce1l, Lce1m, Ldlrad3, LHFP, Liph, Lrrc8b, Mab21l4, Maf, Mapt, Marchf8, Mboat2, Med12l, Minpp1, Mmd, Mocos, Mok, Mrc2,
Msrb3, Myh10, Myl4, Neurl3, Nlrp10, Npbwr1, Nr2f2, Nrg1, Nrg2, Odf2l, Ogfrl1, Oprd1, P3h4, Pcdh7, Pdgfc, Pdlim5, Pdzrn4, Pglyrp4, Pgm5, Phgdh, Pigr, Pla2g2f, Prdm8, Prickle1, Prkca,
Prnd, Prr15l, Prtn3, Ptgs2, Ptprz1, Rab44, Rab8b, Rasgrp1, Rbms3, Rhou, Rnf152, Rnf227, Robo1, Rspo3, S1pr1, Scgb1a1, Sectm1a, Sema3d, Serpina12, Serpinb12, Serpinb2, Serpinb9b, Sh3tc2, Slc1a1, Slc1a3,
Slc1a4, Slc25a45, Slc28a3, Slc44a3, Slc4a8, Slc6a19, Slc6a2, Slc7a2, Sncg, Sowaha, Sowahb, Sox15, Spag1, Sparc, Speer5-ps1, Sybu, Syk, Syt8, Tcaf2, Tenm3, Tent5a, Tifa, Tlcd4, Tln2, Tlr3,
Tmem45a2, Tmprss7, Tppp3, Tril, Trim2, Trim66, Trpc4, Trpm3, Tspan2, Tspan8, Tspyl4, Tuba8, Ubash3b, Upb1, Upk3b, Vgll3, Wfdc21, Wfdc5, Wnt3a, Wnt7a, Xkr4, Xkr6, Xpnpep1, Ypel2, Zfp608
